# GSE199606 5 V 4 RICIN MOUSE

Organism: Mus musculus
Source: Enrichr library RummaGEO DrugPerturbations 2025
Set type: genes differentially expressed after treatment with a drug or compound
Resource: https://rummageo.com/

Up-regulated or higher (590):
Papolg, Recql, Fbh1, Pitpnm2, Slc6a3, Fam20b, Ddrgk1, Dyrk2, Acsm1, Fam124b, Pde4d, Tmem109, Apol6, Dnali1, Nudt18, Slc4a5, Snca, Ptpn4, Med23, Mfge8, Pde1c, Specc1l, Brwd1, Cog5, Tecr,
Ttc29, Uts2r, Kdr, Atxn7l3b, Zfp592, Atp13a4, Slc38a4, Vps13a, Ano5, Usp40, Pex19, Hsph1, Vtn, Prom1, Pcolce2, Tmem120b, Slc29a1, Rph3al, Mtcp1, Nxpe4, Hs2st1, Fgfr1op2, Adat1, Echdc1, Ramp1,
Pkd2l2, Il11ra1, Hdhd2, Usf3, Bmp2, Cfap276, Itgav, Kif27, Map3k14, Gprasp1, Itpkb, Cd1d1, Heatr5b, Psd3, Kmt5b, Gid4, Cpsf3, Ankrd44, Thap2, Cyp51, Rnf122, Hsp90ab1, Herpud1, 2900026A02Rik, Tom1l2,
Comt, Ccnt2, Birc7, Tomm34, Klk8, F2rl1, Prr5l, Zfp609, Ebf4, Taok2, C1qtnf2, Wif1, Runx1t1, Elovl6, Magi3, Mettl3, Rflna, Crlf1, Rlbp1, Rnf151, Sike1, Maml2, Ikzf4, Rnf167, Mbnl1,
Agpat2, Cnn1, Dnaaf9, Gpr162, Fam120c, Phaf1, Tor4a, Slc1a4, Ptger1, Il13ra2, Chd6, Eno4, Arhgef38, Trpc5, Grk3, Ms4a2, Btd, Rbm10, Mns1, Cdc42se2, Hephl1, Cfap70, Mindy2, Mak, Acss2,
Apool, Nsd1, Susd5, Sycp3, Ap1s3, Ankrd27, Pde5a, Sema4f, Dcdc2a, Syp, Rabggta, Aldh3a1, Slc26a1, Antxr2, Idi1, Fam174b, Gbe1, Trim35, Itih3, Anxa6, Otud1, Nelfb, Tmcc3, fh, Bcs1l,
Lmo2, Acly, Oxtr, Dipk1b, Foxp1, Rsbn1, Sft2d3, Rnf144a, Lrch1, Rev3l, Sstr5, Ccdc180, Man1b1, Pias1, Ptgr3, Iqcg, Glt8d2, Plaat3, Tbc1d32, Rtf1, Piezo2, Hepacam2, Pgm5, Tspan12, Insig1,
Apeh, Myo6, Supt20, Ring1, Fmod, Itga1, Suclg1, Fam220a, Sod3, Adgrg6, Rtl3, Mat2a, Ago3, Ptgfr, Aqr, Dnah11, Cyb5b, Eps15l1, Trub1, Unc119b, Fer1l5, Ccdc167, Sucla2, Cox7a1, Pclo,
Lrp6, Stard3, Trp53bp1, Rnf215, Fat4, Trarg1, Rhbg, Gpnmb, Fam20a, Ahcyl2, Gtsf1l, Slc60a1, Slc25a51, Grpel2, Elp2, Mgll, Zdhhc23, Pip4k2b, Ptprm, Marchf2, Rmdn3, Reps2, Mthfd1, Ndst1, Mpc2,
Ednrb, ZNF236, Acaca, Trappc12, Cbr4, Cacna2d4, Ptpn5, Scarf1, Spon2, Acsl5, Pdp2, Emsy, Calhm2, Gap43, Nme3, Ormdl3, Tmem64, Clasp1, Col7a1, Stmnd1, Thbs3, Ddx5, Ccdc73, Ndnf, Hmgcs1,
Cpsf4l, Exoc7, Unkl, Grik2, Zfp445, Cpa1, Nsdhl, Gja5, Kmt2a, Ube2o, Ccn5, Kat6a, Pfkfb1, Accs, Madd, Stimate, Igsf10, Cyb5rl, Cacnb1, Pcyt2, Noxa1, Usp45, Pcdh12, Adgre5, Rab11b,
Mettl24, Tafazzin, Rsbn1l, Syt10, Chst15, Herc2, Actc1, Ddr2, Adamts17, Pitpnc1, Slc35f3, Srr, Emid1, Stum, Slc4a1, Ncald, Mettl4, Sqle, KIAA2012, Fdft1, Trabd2b, Ccni, Tff2, Pdha1, Stx11,
Hdac8, Eme2, Herc1, Baiap2l1, Tekt1, Lmbrd1, Bltp1, Abhd2, Pdgfrl, Jchain, Plxdc1, Psd2, Golga4, Crybb3, Dach1, Ap2b1, Drc11, Tns3, Eif4b, Lta4h, Fam13b, Epb41l5, Pnck, Zcchc7, Rasgrp3,
Slc8a1, Cpm, Dpp8, Ankle2, Rgs11, Enpp2, Slc9a9, Drc1, Igfals, Cfap97, Mip, Fam110a, Itih1, Tmtc2, Mrap, Hspb3, Errfi1, Atp8a1, Mmaa, Srcin1, Neurl4, C1qtnf3, Rbm6, Synm, Adprhl1,
Prkar1b, Dcp1b, Zscan26, C1ql2, Wdr97, Trib2, Fyco1, Gpr108, Sytl2, Aco1, Sh3bgr, Phf1, Vps39, Scnn1b, Cep68, Hif1an, Fer1l6, Spag16, Bdnf, Taf1, Pqbp1, Asic5, Lep, Smim10l1, Fhdc1,
Creb1, Cpsf6, Msi2, Traf7, Areg, Csnk2a1, Ecm2, Sucnr1, Gprin3, Il4, Smad6, Npas2, YAE1, Sertad2, Gaa, Huwe1, Pnn, Srebf2, Gdi1, Clcn4, Ice1, Lss, Resp18, Slc18b1, Zdhhc3,
Tmbim6, Ttc16, Cdip1, Fbxl22, Pde7b, Zyg11b, Dbt, Mdp1, Rassf3, Pikfyve, Prpf4b, Gse1, Steep1, Itm2c, Plppr3, Senp2, Gphr, Fat2, St6galnac3, Slc25a1, Aox1, Rida, Amph, Pon1, Nsun7,
Dph7, Endod1, Dtd1, Wdr93, Phtf2, Mcc, Rgl1, Nectin3, Ttc3, Sp1, Gucy1a1, Nat8l, Phkb, Hacd3, Actg2, Efcab14, Ndrg3, Spart, Pgap4, Fzd5, Tmem163, Foxo4, Kmt2c, Arhgap35, Pcdhga11,
Mau2, Zscan22, Pth1r, Anks3, Ddx6, Fam149b, Sh3pxd2a, Bdh2, Acsl3, Spef2, Elk4, Mlxipl, Mims1, Fasn, Angptl8, Thrsp, Znrf2, Exd2, Krt23, Gdnf, Ech1, Ncr1, Afap1, ZNF606, Dhcr24,
Septin4, Mzb1, Fam120b, Me1, Nckap5, Eif4e3, Pvrig, Wdfy2, Bloc1s5, Zfp319, Egflam, Stau1, Pbx1, Pgap1, Npw, Cnpy3, Hk2, Tomm40l, Ss18, Camk2a, Dusp10, Tgfbrap1, Cdc37l1, Nfe2l1, Tmem26,
Ccn3, Rerg, Tmem81, Slc2a4, Wrn, Gucy1a2, Ppp1r3c, Klhl14, Smg1, Gatd3a, Ehd4, Ppp1r12a, Atrx, Hadha, Matn4, CYP2F1, Afap1l1, Slc1a3, Plagl1, Eng, Cdkl5, Arl5a, Mesd, Atg16l2, Sms,
Reep5, Klhl13, Zmym2, Fdps, Fam219b, Hsdl2, Cftr, Hibch, Pdlim3, Col13a1, Mtus1, Mpdz, Rapgef6, Dnah6, Ccl28, Wscd1, Dennd2a, Prob1, Mccc2, Rassf6, Pick1, Scai, Zfp827, Bmal1, Cdc42ep1,
Tmem135, Mrgprg, Fsd2, KIAA0040, Ube4a, Nr3c1, Anp32e, Macf1, Ercc2, Ptk2, Fgd5, Sc5d, Dnajb14, Top1, Rfxank, BOD1L1, Itpr1, Derl3, Ubxn7, Hyou1, Wdr5b, Hexb, Slc38a5, Aplnr, Olfml2a,
Sirt5, Zfp106, Dhcr7, Ralgapa1, Dkk4, Inpp4b, Zbtb44, Prpf40b, Tnfrsf19, Tet1, Lman2l, Adcy8, Nxf1, Dcaf11, Fam161b

Down-regulated or lower (726):
Aaas Abcb11 Abcb1b Abr Acap3 Actn4 Adam15 Adam8 Adamts7 Adgrg2 Adora2b Aebp1 Aebp2 Aen Agbl3 Ajuba Ak6 Akt1s1 Alkal1 Alkbh2 Alox5 Alox5ap Aloxe3 Alpk1 Amer2
Ammecr1 Ampd3 Ankfn1 Ankrd12 Ankrd34a Ankrd37 Ankrd42 Anln Apaf1 Apobr Arih2 Arl6ip4 Arl8a Ash2l Atf5 Atg2a Atp10a Atp1a1 Atp1b1 Atp6v0d1 Atp6v1b2 Aurka Auts2 Axl B3gnt3
B3gnt7 B4galt1 B4galt6 Babam2 Bbc3 Bbln Bcl2l1 Bcor Bdkrb1 Bex3 Bfsp1 Bgn Bhlhe41 Bloc1s2 Bmp1 Bpifb6 Brca1 Brinp1 Brsk1 Btbd19 Bub1 C5ar1 C5ar2 Cacng7 Capns1
Carmil1 Casc3 Casp3 Cavin3 Ccbe1 Ccdc122 Ccdc34 Ccdc57 Cchcr1 Ccl17 Ccl2 Ccl22 Ccnb1 Ccnb2 Ccnb3 Ccng1 Ccr1 Cd14 Cd164l2 Cd200r1 Cd248 Cd276 Cd300lb Cd300lf Cd33
Cd63 Cd80 Cdc20 Cdh23 Cdk1 Cdk20 Cdkl3 Cdkn1a Cdkn3 Cdyl Cebpb Celf4 Celf5 Cenpk Cenpm Cenpq Cep44 Cfb Cgref1 Chct1 Chrd Chrnd Ciart Cibar1 Cip2a
Cited2 Ckap2 Ckap2l Cks1b Cks2 Clcn2 Cldn2 Clec12a Clec4d Clec5a Clec7a Clic1 Clip4 Cmss1 Cnbd2 Cndp2 Cnppd1 Col1a2 Col22a1 Col23a1 Col3a1 Col5a2 Col6a1 Col6a2 Colgalt1
Cops5 Coro1c Cox20 Cox7b Cp Cpeb2 Cplx3 Cpt1a Cpt1c Crtc3 Cry2 Csf3r Csnk1g1 Cstb Cubn Cuedc1 Cxcl17 Cxcr2 Cyp7a1 Cyp7b1 Dab2 Dapk3 Dbf4 Dbp Dcaf5
Dcbld2 Dcstamp Dctpp1 Ddias Ddx28 Dedd2 DEFB125 Dennd3 Depdc1a Depdc5 Dglucy Dhps Dis3l2 Dap3 Dlgap5 Dlx2 Dmrta2 Dmxl2 Dna2 Dnph1 Doc2b Dock5 Dr1 Dtd2 Dtnbp1
Dusp22 Dusp5 DYNLT2 Dzip1l E2f7 Ecm1 Ect2 Eda2r Eed Efcab3 Egln3 Eif3h Emp3 Eno2 Entpd7 Epha8 Eps8 Eps8l3 Ercc5 Ereg Erlin1 Esd Etv4 Exoc4 F13a1
F7 Faf2 Fam204a Fas Fbp1 Fbxw9 Fga Fgf21 Fgfr1 Fkbp10 Fkbp5 Flot1 Fmnl2 Fn1 Foxd4 Foxl3 Foxq1 Frmpd4 Fth1 Fxyd5 G2e3 Galnt9 Garem2 Garin1a Garin4
Gemin6 Get3 Get4 Gfpt2 Ggt7 Gins2 Gla Glod5 Glrx3 Glyatl3 Gnb2 Gpr149 Gpr19 Gpr68 Gpr88 Gpx7 Grina Grm8 Grxcr2 Gsdme Gsg1 Gstcd Gtf2h1 Gtpbp1 Gtpbp10
Gtse1 Gtsf1 Gsr Gxylt1 H1f8 Has1 Hat1 Havcr2 Hcn4 Hcrtr1 Hectd2 Hgh1 Hhipl2 Hic1 Hlx Hmgb3 Hmgn2 Hmox1 Hoga1 Hook2 Hormad2 Hoxa13 Hp Hpx Hr
Hsd3b1 Hsf2 Htra2 Igf2bp1 Il11 Il18rap Il1b Il1rl2 Il1rn Il3 Inava Inf2 Inhbb Inka2 Iqgap2 Iqgap3 Isca2 Itgb4 Itih2 Jdp2 Kcne4 Kcnt1 Kctd12 Kdm2b KIAA1755
Kif18b Kif20a Kif23 Kif2c Kif3b KIF4A Kif5a Kirrel1 Klhdc8a Kmt5a Knstrn Kpna2 Lap3 Lcn2 Lect2 Lgals1 Lhx6 Lin54 LOC124904660 Lox Loxl3 Loxl4 Lrg1 Lrp1 Lrp12
Lrrc28 Lrrc32 Lrrfip2 Lst1 Ltbp1 Lzic Macrod2 Mad2l1 Maf Mafb Mamld1 Mamstr Map7d3 Mapk13 Mapkapk3 Marchf3 Marcks Mark3 Mark4 Mast2 Mastl Mcemp1 Mcm8 Mctp1 Mdga1
Mdm2 Med13l Med6 Medag Megf11 Melk Metrnl Mettl22 Mfsd1 Mindy1 Mindy3 Mix23 Mmp12 Mmp14 Mmp19 Mmp20 Mmp8 Mmp9 Mnat1 Mnt Mpi Mrnip Mrpl27 Mrpl40 Mrps28
Ms4a8a Msr1 Msrb1 Mst1r Msto1 Mtch2 Mucl3 Mxd1 Myrip Nalcn Ndrg1 Drg1 Nemp1 Nfkb2 Nfu1 Nfyc Nhp2 Nkx1-1 Nkx2-9 Nkx3-1 Nlrp12 Npm1 Nr1d1 Nr1d2 Nr1h4 Nr4a3
Nrip3 Nsmce2 Nsrp1 Ntsr2 Nucleolin Nudcd2 Nudt17 Numbl Nup133 Nup210l Nup35 Nutf2 Nwd2 Oaf Odc1 Odf2l Olr1 Orc6 Orm1 Osm Oxgr1 Oxsr1 P2ry6 P4ha3 Pabpc1l
Padi3 Pak3 Pak6 Palb2 Pals2 Pappa Parp3 Pbdc1 Pcdh10 Pcdh7 Pcdh8 Pcna Pcsk2 Pde6d Pdlim7 Peli2 Pelo Per1 Pfdn1 Pgm3 Phf20 Phf7 Phlda3 Pi15 Pilra
Pim1 Pim3 Piwil2 Plat Plbd2 Plekha4 Plekha7 Plekhg3 Plk4 Plp2 Plpp4 Plppr2 Pnpla7 Poc1a Pop4 Porcn Ppic Ppih Ppp1r11 Ppp1r13l Prc1 Prg4 Prim2 Prkab2 Prkg2
Prorp Prr11 Prr16 Psors1c2 Psrc1 Ptger2 Pgf Ptgis Pxn Qsox1 Rab11fip5 Rab15 Rab32 Rab34 Rab3gap2 Rad21 Rad23b Rad51ap1 Rad51ap2 Rad51b Ralb Ramp3 Rara Rbm3 Rbmx2
Reg4 Relb Reps1 Retnlb Rev1 Rfc5 Rhcg Rhoc Rin1 Rin3 Ripor1 Rnaseh2a Rnaseh2b Rnf149 Rnf169 Rnf222 Romo1 Ror2 Ror1 Rpl41 Rpp30 Rps27l Rrm1 Rspo3 Rtn4 Rtn4rl2
S100a11 S100a4 S100a6 S100a8 S100a9 Sac3d1 Sack1d Sall3 Samd14 Sclt1 Scrg1 Sdc1 Sdk1 Sele Selenoh Sema3f Sema5a Sema6b Sema7a Sesn2 SGO2 Spp1 Sh2d3c Shc1 Siglecl1
Sigmar1 Six4 Ska2 Slc12a4 Slc16a14 Slc19a2 Slc22a15 Slc23a3 Gda Slc25a30 Slc2a3 Slc35e4 Slc35f6 Slc36a4 Slc39a11 Slc39a14 Slc40a1 Slc49a4 Slc4a2 Slc4a9 Slc6a8 Slc9a4 Slc9c1 Slco2a1 Slit3
Smpdl3b Snrpe Snrpg Snx9 Soat2 Socs6 Sox12 Spats2 Spc24 Spc25 Spdl1 Sphk1 Sphk2 Spmip1 Spsb1 Srgap1 Ssbp4 Ssc4d St3gal4 St3gal5 Steap1 Steap2 Stil Stmn4 Strn
Sulf2 Svop Sycp2 Syt8 Tacc3 Tacr3 Tamalin Tank Tbc1d20 Tbx18 Tbxas1 Tcf7l2 Tdo2 Tef Tent2 Polk Tent5b Terb1 Tesmin Thrb Thyn1 Tifa Timp1 Tipin Tjap1
Tlk2 Tll1 Tlnrd1 Tlr6 Tmem114 Tmem120a Tmem130 Tmem132b Tmem165 Tmem213 Tmem242 Tmem37 Tmem63c Tmem82 Tmprss4 Tnfrsf10b Tnfrsf1a Tollip Tom1 Tpd52 Tpgs1 Tph2 Tpo Traf6 Tram1l1
Treh Trnp1 Tsc1 Tsen54 Tslp Tspan4 Ttc39c Ttc6 Ttll2 Tubb3 Tulp4 Tyms Tyrobp Uap1l1 Ube2e2 Ube2e3 Ubl7 Uchl1 Uchl5 Ucp2 Ufsp2 Ulbp1 Upp1 Uqcc2 Ust
Vdac2 Vgf Vgll3 Washc5 Wdr62 Wdr81 Wee1 Wipi1 Wnk4 Wrap53 Xpo5 Rad51 Ybx1 Zbtb40 Zc3h6 Zdhhc15 Zfp346 Zfp385a Zfp771 Zfpm2 Zmat3 Znhit6 Zswim7 Zwilch

Study: GSE199606
